LJP008 PC3 24H-mocetinostat-0.37
Homo sapiens, Enrichr library LINCS L1000 Chem Pert

Set type: genes differentially expressed after treatment with a drug or compound
Resource: https://clue.io/

Up-regulated or higher (116):
- ABCA3 (ATP binding cassette subfamily A member 3)
- ACKR3 (atypical chemokine receptor 3)
- ACTG2 (actin gamma 2, smooth muscle)
- ACTN1 (actinin alpha 1)
- AHR (aryl hydrocarbon receptor)
- AKAP12 (A-kinase anchoring protein 12)
- ALDH2 (aldehyde dehydrogenase 2 family member)
- ANXA6 (annexin A6)
- ARHGEF3 (Rho guanine nucleotide exchange factor 3)
- ARL4C (ARF like GTPase 4C)
- BAG3 (BAG cochaperone 3)
- BASP1 (brain abundant membrane attached signal protein 1)
- BCL2A1 (BCL2 related protein A1)
- BHLHE40 (basic helix-loop-helix family member e40)
- BST2 (bone marrow stromal cell antigen 2)
- C2CD5 (C2 calcium dependent domain containing 5)
- CD200 (CD200 molecule)
- CD52 (CD52 molecule)
- CD55 (CD55 molecule (Cromer blood group))
- CDKN1A (cyclin dependent kinase inhibitor 1A)
- CHST15 (carbohydrate sulfotransferase 15)
- CXCL8 (C-X-C motif chemokine ligand 8)
- DAPK1 (death associated protein kinase 1)
- DDIT4 (DNA damage inducible transcript 4)
- DMBT1 (deleted in malignant brain tumors 1)
- DPYSL2 (dihydropyrimidinase like 2)
- DUSP5 (dual specificity phosphatase 5)
- DUSP6 (dual specificity phosphatase 6)
- ELK3 (ETS transcription factor ELK3)
- EMP1 (epithelial membrane protein 1)
- FAR2 (fatty acyl-CoA reductase 2)
- FGFR2 (fibroblast growth factor receptor 2)
- FLNA (filamin A)
- FLNB (filamin B)
- G0S2 (G0/G1 switch 2)
- GEM (GTP binding protein overexpressed in skeletal muscle)
- GLIPR1 (GLI pathogenesis related 1)
- GPRC5A (G protein-coupled receptor class C group 5 member A)
- GPSM3 (G protein signaling modulator 3)
- GPX3 (glutathione peroxidase 3)
- HMOX1 (heme oxygenase 1)
- HSPA6 (heat shock protein family A (Hsp70) member 6)
- HSPB8 (heat shock protein family B (small) member 8)
- IER3 (immediate early response 3)
- IFI27 (interferon alpha inducible protein 27)
- IFI6 (interferon alpha inducible protein 6)
- IFIT1 (interferon induced protein with tetratricopeptide repeats 1)
- IGF2BP3 (insulin like growth factor 2 mRNA binding protein 3)
- IGFBP3 (insulin like growth factor binding protein 3)
- IL13RA2 (interleukin 13 receptor subunit alpha 2)
- IL1B (interleukin 1 beta)
- IL1R2 (interleukin 1 receptor type 2)
- IL1RN (interleukin 1 receptor antagonist)
- IL6 (interleukin 6)
- ISG15 (ISG15 ubiquitin like modifier)
- ITM2C (integral membrane protein 2C)
- JARID2 (jumonji and AT-rich interaction domain containing 2)
- KCNK1 (potassium two pore domain channel subfamily K member 1)
- KLF10 (KLF transcription factor 10)
- KLF4 (KLF transcription factor 4)
- L1CAM (L1 cell adhesion molecule)
- LAMB3 (laminin subunit beta 3)
- LAMC2 (laminin subunit gamma 2)
- LTA4H (leukotriene A4 hydrolase)
- LYST (lysosomal trafficking regulator)
- MCAM (melanoma cell adhesion molecule)
- MGST3 (microsomal glutathione S-transferase 3)
- MMD (monocyte to macrophage differentiation associated)
- MMP7 (matrix metallopeptidase 7)
- MYC (MYC proto-oncogene, bHLH transcription factor)
- MYLK (myosin light chain kinase)
- MYO10 (myosin X)
- NCF2 (neutrophil cytosolic factor 2)
- NEDD9 (neural precursor cell expressed, developmentally down-regulated 9)
- NFIL3 (nuclear factor, interleukin 3 regulated)
- NR4A2 (nuclear receptor subfamily 4 group A member 2)
- NR4A3 (nuclear receptor subfamily 4 group A member 3)
- NRIP1 (nuclear receptor interacting protein 1)
- PBXIP1 (PBX homeobox interacting protein 1)
- PHLDA1 (pleckstrin homology like domain family A member 1)
- PHLDA2 (pleckstrin homology like domain family A member 2)
- PLAC8 (placenta associated 8)
- PLIN2 (perilipin 2)
- PMEPA1 (prostate transmembrane protein, androgen induced 1)
- PNMA2 (PNMA family member 2)
- PRSS3 (serine protease 3)
- PSIP1 (PC4 and SRSF1 interacting protein 1)
- RAB29 (RAB29, member RAS oncogene family)
- RAB31 (RAB31, member RAS oncogene family)
- RGS1 (regulator of G protein signaling 1)
- RHOF (ras homolog family member F, filopodia associated)
- RIPK4 (receptor interacting serine/threonine kinase 4)
- RPS6KA1 (ribosomal protein S6 kinase A1)
- S100A14 (S100 calcium binding protein A14)
- SERPINB1 (serpin family B member 1)
- SERPINB9 (serpin family B member 9)
- SERPINE1 (serpin family E member 1)
- SFN (stratifin)
- SIK1 (salt inducible kinase 1)
- SLC1A1 (solute carrier family 1 member 1)
- SLC2A3 (solute carrier family 2 member 3)
- SNN (stannin)
- SOD2 (superoxide dismutase 2)
- SRGN (serglycin)
- STC1 (stanniocalcin 1)
- SULT1C2 (sulfotransferase family 1C member 2)
- SYBU (syntabulin)
- TAGLN2 (transgelin 2)
- TKT (transketolase)
- TMSB15A (thymosin beta 15A)
- TNC (tenascin C)
- TOX3 (TOX high mobility group box family member 3)
- TP53BP2 (tumor protein p53 binding protein 2)
- TPD52 (tumor protein D52)
- TPM2 (tropomyosin 2)
- TRIM2 (tripartite motif containing 2)

Down-regulated or lower (54):
ACAT1, ADI1, ALDH5A1, ARL6IP1, CCNB2, CHAC1, COL1A2, COL3A1, COL5A2, COMT, CXCL12, DDX39A, DDX3Y, DNAJC9, EIF1AY, ERBB2, FKBP11, GATAD1, GLUL, GNA11, GPI, GPX2, GSTT1, HLA-DQA1, HOXA10,
IFRD2, KDM5D, KEAP1, LRRC15, LTF, MAP3K5, MRPS7, NDUFAF1, NR2F2, NUP62, NUP85, NUSAP1, PCLAF, PCSK6, PRC1, PRDX2, RFC2, RPL39L, RPS4Y1, SERPINF1, SHCBP1, SNRPA1, SNRPB, TCF4, TCN1,
TLCD3A, TSPYL5, USP22, ZIC1
